CRCGN014_HEPG2_24H:I08
Homo sapiens, Harmonizome dataset Carcinogenome Chemical Perturbation Carcinogenicity Signatures

2,4,5-trimethylaniline 21.52 um perturbation at 24 h in HEPG2 (Carcinogenome)

Set type: small molecule perturbation
Association: gene-small molecule perturbation associations by differential expression of gene following small molecule perturbation
Measurement: gene expression by L1000 assay

Increased expression (19):
- LCN2 (lipocalin 2)
- CXCL2 (C-X-C motif chemokine ligand 2)
- IKBKE (inhibitor of nuclear factor kappa B kinase subunit epsilon)
- HERC6 (HECT and RLD domain containing E3 ubiquitin protein ligase family member 6)
- NR1H2 (nuclear receptor subfamily 1 group H member 2)
- ZNF589 (zinc finger protein 589)
- BPHL (biphenyl hydrolase like)
- AMDHD2 (amidohydrolase domain containing 2)
- MINDY1 (MINDY lysine 48 deubiquitinase 1)
- SATB1 (SATB homeobox 1)
- CASP10 (caspase 10)
- PNKP (polynucleotide kinase 3'-phosphatase)
- HLA-DRA (major histocompatibility complex, class II, DR alpha)
- HDGFL3 (HDGF like 3)
- CEBPZ (CCAAT enhancer binding protein zeta)
- PPARG (peroxisome proliferator activated receptor gamma)
- NOSIP (nitric oxide synthase interacting protein)
- GPER1 (G protein-coupled estrogen receptor 1)
- TIAM1 (TIAM Rac1 associated GEF 1)

Decreased expression (16):
LDHD, UGDH, SLC35F2, SMNDC1, CDKN1B, OXA1L, ZNF586, HACD3, TSPAN4, CHMP4B, SNX11, HMGCS1, ALDH7A1, GNAS, PLEKHJ1, DDX3Y
